LJP008 HEPG2 24H-IOX2-10
Homo sapiens, Enrichr library LINCS L1000 Chem Pert

Set type: genes differentially expressed after treatment with a drug or compound
Resource: https://clue.io/

Up-regulated or higher (47):
ABCA8, AKR1B10, AQP3, ARMCX2, BEX3, CALCA, CAV1, CBR3, CHI3L2, CHRDL1, CXCL8, CYBA, DDIT4, DMTF1, DUSP1, EDNRA, EMP2, FADS1, FTO, G0S2, GPM6B, GSDME, ID1, IGHD, ISG20,
LCN2, LTF, MDK, NR3C1, OXSR1, PDE4D, PDZK1IP1, PFKP, RGS1, ROBO1, S100A2, S100P, SLC26A2, SLC4A4, SLPI, SRGN, TCIM, TFPI2, TMEM47, TNFAIP2, TNFAIP6, ZBTB20

Down-regulated or lower (31):
AREG CD74 CD9 CHN2 CLDN3 CREG1 CXCR4 DDX1 EFHD1 ENPP2 ERBB4 ESR1 GABRE GATA6 HLA-DPA1 HTRA1 IGFBP2 IGL IPO13 LGALS3 MSLN MYOF NUP133 POLG2 RNASE1
RRBP1 SCARB1 SLC12A2 TCF7L2 TENT4A WT1
